# tanespimycin-1651

Organism: Homo sapiens
Source: Harmonizome dataset CMAP Signatures of Differentially Expressed Genes for Small Molecules
Set type: small molecule perturbation
Association: gene-small molecule associations by differential expression of gene following small molecule perturbation
Measurement: gene expression by microarray

Increased expression (99):
- ABHD4 (abhydrolase domain containing 4, N-acyl phospholipase B)
- ADCY7 (adenylate cyclase 7)
- ADM (adrenomedullin)
- AHSA1 (activator of HSP90 ATPase activity 1)
- AKR1C3 (aldo-keto reductase family 1 member C3)
- AP5Z1 (adaptor related protein complex 5 subunit zeta 1)
- ARG2 (arginase 2)
- BAG2 (BAG cochaperone 2)
- BIN1 (bridging integrator 1)
- CASP7 (caspase 7)
- CASP8 (caspase 8)
- CCDC25 (coiled-coil domain containing 25)
- CCNG2 (cyclin G2)
- CDKN1C (cyclin dependent kinase inhibitor 1C)
- CHORDC1 (cysteine and histidine rich domain containing 1)
- CHRM3 (cholinergic receptor muscarinic 3)
- CLCN6 (Cl-/H+ antiporter 6)
- CORT (cortistatin)
- CRELD1 (CRELD disulfide isomerase 1)
- CSRP2 (cysteine and glycine rich protein 2)
- CXCR4 (C-X-C motif chemokine receptor 4)
- DDIT4 (DNA damage inducible transcript 4)
- DHRS2 (dehydrogenase/reductase 2)
- DNAJA1 (DnaJ heat shock protein family (Hsp40) member A1)
- DNAJB1 (DnaJ heat shock protein family (Hsp40) member B1)
- DNAJB4 (DnaJ heat shock protein family (Hsp40) member B4)
- EDRF1 (erythroid differentiation regulatory factor 1)
- EFNB3 (ephrin B3)
- FGFR2 (fibroblast growth factor receptor 2)
- FNDC3A (fibronectin type III domain containing 3A)
- FXR1 (FMR1 autosomal homolog 1)
- GIT2 (GIT ArfGAP 2)
- GLRX (glutaredoxin)
- GTF3C3 (general transcription factor IIIC subunit 3)
- HERPUD1 (homocysteine inducible ER protein with ubiquitin like domain 1)
- HFE (homeostatic iron regulator)
- HMGCR (3-hydroxy-3-methylglutaryl-CoA reductase)
- HMGCS1 (3-hydroxy-3-methylglutaryl-CoA synthase 1)
- HMOX1 (heme oxygenase 1)
- HNRNPD (heterogeneous nuclear ribonucleoprotein D)
- HSP90B1 (heat shock protein 90 beta family member 1)
- HSPA1A (heat shock protein family A (Hsp70) member 1A)
- HSPA4L (heat shock protein family A (Hsp70) member 4 like)
- HSPA5 (heat shock protein family A (Hsp70) member 5)
- HSPA6 (heat shock protein family A (Hsp70) member 6)
- HSPH1 (heat shock protein family H (Hsp110) member 1)
- IL11 (interleukin 11)
- KLHL25 (kelch like family member 25)
- LMAN1 (lectin, mannose binding 1)
- MANF (mesencephalic astrocyte derived neurotrophic factor)
- MFAP3L (microfibril associated protein 3 like)
- MLLT11 (MLLT11 transcription factor 7 cofactor)
- NAP1L2 (nucleosome assembly protein 1 like 2)
- NF1 (neurofibromin 1)
- NR3C1 (nuclear receptor subfamily 3 group C member 1)
- OSBPL1A (oxysterol binding protein like 1A)
- P4HA2 (prolyl 4-hydroxylase subunit alpha 2)
- PAPSS2 (3'-phosphoadenosine 5'-phosphosulfate synthase 2)
- PDCD4 (programmed cell death 4)
- PIM2 (Pim-2 proto-oncogene, serine/threonine kinase)
- PIP5K1A (phosphatidylinositol-4-phosphate 5-kinase type 1 alpha)
- PLA2G3 (phospholipase A2 group III)
- PPID (peptidylprolyl isomerase D)
- PPM1E (protein phosphatase, Mg2+/Mn2+ dependent 1E)
- PPP4R3B (protein phosphatase 4 regulatory subunit 3B)
- PRSS16 (serine protease 16)
- RABGGTB (Rab geranylgeranyltransferase subunit beta)
- RALGPS2 (Ral GEF with PH domain and SH3 binding motif 2)
- RCAN1 (regulator of calcineurin 1)
- RFPL2 (ret finger protein like 2)
- RFPL3 (ret finger protein like 3)
- RGS2 (regulator of G protein signaling 2)
- RRN3P1 (RRN3 pseudogene 1)
- SEC24D (SEC24 homolog D, COPII component)
- SEL1L (SEL1L adaptor subunit of SYVN1 ubiquitin ligase)
- SERPINH1 (serpin family H member 1)
- SGCG (sarcoglycan gamma)
- SH3BGR (SH3 domain binding glutamate rich protein)
- SIK1 (salt inducible kinase 1)
- SLC1A4 (solute carrier family 1 member 4)
- SLC5A3 (solute carrier family 5 member 3)
- SLC7A11 (solute carrier family 7 member 11)
- SLC9D1 (solute carrier family 9 member D1)
- SNAP23 (synaptosome associated protein 23)
- SOX9 (SRY-box transcription factor 9)
- SP110 (SP110 nuclear body protein)
- SRSF5 (serine and arginine rich splicing factor 5)
- ST3GAL5 (ST3 beta-galactoside alpha-2,3-sialyltransferase 5)
- TES (testin LIM domain protein)
- TNFSF9 (TNF superfamily member 9)
- TREX1 (three prime repair exonuclease 1)
- TRIM2 (tripartite motif containing 2)
- TUBA4A (tubulin alpha 4a)
- TXNIP (thioredoxin interacting protein)
- ZNF165 (zinc finger protein 165)
- ZNF227 (zinc finger protein 227)
- ZNF254 (zinc finger protein 254)
- ZNF350 (zinc finger protein 350)
- ZNF451 (zinc finger protein 451)

Decreased expression (100):
ACKR3, ADGRA3, ADGRE5, ANKRD36B, AOPEP, AP1G2, ATP13A2, AXIN1, BCL2L2, BIK, CAPN15, CCDC15, CEBPA, CHST7, CISH, CPTP, CSTF3, DCAF16, DCUN1D2, DNMBP, DUSP8, EFHD2, EGR3, ERCC8, FJX1,
FOXC1, FPGS, FZD4, GEMIN4, GPR19, HSPBAP1, HTRA2, ID1, IER2, INTS7, IRX5, JUN, JUNB, KCNF1, KLF10, LRP5, MAST3, MCM10, MID1IP1, MNX1, MRM1, MRNIP, MTCL1, MYC, NFE2L3,
NFKBIA, NRIP1, NUP42, NXT1, P2RY2, PCF11, PGP, PIBF1, PIP5K1C, PLD3, PMS1, POP1, PRKCD, PTCD2, RAB23, RAPGEFL1, RASGRP1, RECQL4, RFTN1, RGS16, RHBDF2, RIBC2, RRP9, RRS1, SCAMP4,
SCO2, SCUBE2, SETMAR, SIGIRR, SLC10A3, SLC25A22, SMAD7, SNORA21, SPATA2L, SYTL2, TEDC2, TFRC, THOP1, TIPIN, TMEM260, TRAPPC12, TSEN2, TSKU, TTC13, USP18, WDR76, ZFTA, ZNF239, ZNF331, ZXDC
